Organism: Homo sapiens
Source: Enrichr library LINCS L1000 Chem Pert
Set type: genes differentially expressed after treatment with a drug or compound
Resource: https://clue.io/

Up-regulated or higher (87):
- EAPP (E2F associated phosphoprotein)
- ZSCAN16 (zinc finger and SCAN domain containing 16)
- PREPL (prolyl endopeptidase like)
- ZNF787 (zinc finger protein 787)
- PAPPA2 (pappalysin 2)
- ZNF79 (zinc finger protein 79)
- CORIN (corin, serine peptidase)
- ARHGAP28 (Rho GTPase activating protein 28)
- ZNHIT6 (zinc finger HIT-type containing 6)
- CREB3L1 (cAMP responsive element binding protein 3 like 1)
- ZPBP (zona pellucida binding protein)
- ZNF93 (zinc finger protein 93)
- DBI (diazepam binding inhibitor, acyl-CoA binding protein)
- CCDC81 (coiled-coil domain containing 81)
- DNAI2 (dynein axonemal intermediate chain 2)
- HEMK1 (HemK methyltransferase 1, mitochondrial release factors N(5)-glutamine)
- ASGR2 (asialoglycoprotein receptor 2)
- BRCA2 (BRCA2 DNA repair associated)
- AKAP13 (A-kinase anchoring protein 13)
- BBS4 (Bardet-Biedl syndrome 4)
- OR2B2 (olfactory receptor family 2 subfamily B member 2)
- AP1S1 (adaptor related protein complex 1 subunit sigma 1)
- SLC27A3 (solute carrier family 27 member 3)
- DDX28 (DEAD-box helicase 28)
- CD86 (CD86 molecule)
- IGFBP2 (insulin like growth factor binding protein 2)
- CENPN (centromere protein N)
- BDH2 (3-hydroxybutyrate dehydrogenase 2)
- CPA2 (carboxypeptidase A2)
- NRCAM (neuronal cell adhesion molecule)
- FAM149B1 (family with sequence similarity 149 member B1)
- CNDP2 (carnosine dipeptidase 2)
- HAX1 (HCLS1 associated protein X-1)
- ZZEF1 (zinc finger ZZ-type and EF-hand domain containing 1)
- CD53 (CD53 molecule)
- IFT81 (intraflagellar transport 81)
- GYS1 (glycogen synthase 1)
- IFNA14 (interferon alpha 14)
- SDC1 (syndecan 1)
- APOC4 (apolipoprotein C4)
- CYP2C9 (cytochrome P450 family 2 subfamily C member 9)
- ATF1 (activating transcription factor 1)
- ADCY2 (adenylate cyclase 2)
- KIF18B (kinesin family member 18B)
- ZRSR2 (zinc finger CCCH-type, RNA binding motif and serine/arginine rich 2)
- ZSCAN12 (zinc finger and SCAN domain containing 12)
- ZNHIT3 (zinc finger HIT-type containing 3)
- CDC14A (cell division cycle 14A)
- CNPPD1 (cyclin Pas1/PHO80 domain containing 1)
- ZYX (zyxin)
- IFT22 (intraflagellar transport 22)
- PHC1 (polyhomeotic homolog 1)
- HBB (hemoglobin subunit beta)
- VPS72 (vacuolar protein sorting 72 homolog)
- AURKA (aurora kinase A)
- TFPI (tissue factor pathway inhibitor)
- CD8A (CD8 subunit alpha)
- NENF (neudesin neurotrophic factor)
- PBX1 (PBX homeobox 1)
- GFAP (glial fibrillary acidic protein)
- CD6 (CD6 molecule)
- IGFBP1 (insulin like growth factor binding protein 1)
- KNG1 (kininogen 1)
- ERBB3 (erb-b2 receptor tyrosine kinase 3)
- HTR3A (5-hydroxytryptamine receptor 3A)
- HOXA11 (homeobox A11)
- CRB1 (crumbs cell polarity complex component 1)
- CPNE6 (copine 6)
- ATP6V0C (ATPase H+ transporting V0 subunit c)
- CD55 (CD55 molecule (Cromer blood group))
- DDX4 (DEAD-box helicase 4)
- ZNF174 (zinc finger protein 174)
- ASRGL1 (asparaginase and isoaspartyl peptidase 1)
- ZNHIT2 (zinc finger HIT-type containing 2)
- CCDC93 (CCC complex scaffolding subunit CCDC93)
- ZP2 (zona pellucida glycoprotein 2)
- GRID2 (glutamate ionotropic receptor delta type subunit 2)
- ZNRF4 (zinc and ring finger 4)
- PMEPA1 (prostate transmembrane protein, androgen induced 1)
- DLGAP2 (DLG associated protein 2)
- MAPK9 (mitogen-activated protein kinase 9)
- ZNF84 (zinc finger protein 84)
- ZNF783 (zinc finger protein 783)
- AHNAK (AHNAK nucleoprotein)
- CAPZA2 (capping actin protein of muscle Z-line subunit alpha 2)
- CDV3 (CDV3 homolog)
- ZNHIT1 (zinc finger HIT-type containing 1)

Down-regulated or lower (75):
- BATF (basic leucine zipper ATF-like transcription factor)
- PPAT (phosphoribosyl pyrophosphate amidotransferase)
- PMVK (phosphomevalonate kinase)
- NR0B1 (nuclear receptor subfamily 0 group B member 1)
- CEBPD (CCAAT enhancer binding protein delta)
- POLG2 (DNA polymerase gamma 2, accessory subunit)
- ARMH3 (armadillo like helical domain containing 3)
- SATB1 (SATB homeobox 1)
- PTK2B (protein tyrosine kinase 2 beta)
- NR0B2 (nuclear receptor subfamily 0 group B member 2)
- APLNR (apelin receptor)
- PCBD1 (pterin-4 alpha-carbinolamine dehydratase 1)
- CPNE6 (copine 6)
- NUCB2 (nucleobindin 2)
- PSME3IP1 (proteasome activator subunit 3 interacting protein 1)
- CDC14B (cell division cycle 14B)
- EP400 (E1A binding protein p400)
- ANAPC5 (anaphase promoting complex subunit 5)
- CAPN9 (calpain 9)
- ITSN1 (intersectin 1)
- OR10J1 (olfactory receptor family 10 subfamily J member 1)
- ENPP1 (ectonucleotide pyrophosphatase/phosphodiesterase 1)
- KCNK5 (potassium two pore domain channel subfamily K member 5)
- ADK (adenosine kinase)
- RAP2A (RAP2A, member of RAS oncogene family)
- LRRC15 (leucine rich repeat containing 15)
- PPP2R3C (protein phosphatase 2 regulatory subunit B''gamma)
- EIF4EBP1 (eukaryotic translation initiation factor 4E binding protein 1)
- ADAMTS2 (ADAM metallopeptidase with thrombospondin type 1 motif 2)
- ARHGEF16 (Rho guanine nucleotide exchange factor 16)
- RPA1 (replication protein A1)
- REEP4 (receptor accessory protein 4)
- CNPY2 (canopy FGF signaling regulator 2)
- KIR3DL1 (killer cell immunoglobulin like receptor, three Ig domains and long cytoplasmic tail 1)
- TLCD3A (TLC domain containing 3A)
- ID2 (inhibitor of DNA binding 2)
- CD3E (CD3 epsilon subunit of T-cell receptor complex)
- ATP6V0A1 (ATPase H+ transporting V0 subunit a1)
- PAK4 (p21 (RAC1) activated kinase 4)
- ILK (integrin linked kinase)
- PPWD1 (peptidylprolyl isomerase domain and WD repeat containing 1)
- BTF3 (basic transcription factor 3)
- BAHCC1 (BAH domain and coiled-coil containing 1)
- NPR2 (natriuretic peptide receptor 2)
- RECK (reversion inducing cysteine rich protein with kazal motifs)
- FUBP1 (far upstream element binding protein 1)
- HLA-DRA (major histocompatibility complex, class II, DR alpha)
- HSPA1A (heat shock protein family A (Hsp70) member 1A)
- APMAP (adipocyte plasma membrane associated protein)
- CREBL2 (cAMP responsive element binding protein like 2)
- PPP1R7 (protein phosphatase 1 regulatory subunit 7)
- APC (APC regulator of Wnt signaling pathway)
- CDC20 (cell division cycle 20)
- CRKL (CRK like proto-oncogene, adaptor protein)
- B4GALT1 (beta-1,4-galactosyltransferase 1)
- AAK1 (AP2 associated kinase 1)
- PRPF40A (pre-mRNA processing factor 40A)
- DOCK6 (dedicator of cytokinesis 6)
- GRM1 (glutamate metabotropic receptor 1)
- PPP1R14B (protein phosphatase 1 regulatory inhibitor subunit 14B)
- FBXO7 (F-box protein 7)
- LINC00115 (long independently transcribed non-coding RNA 115)
- IL6ST (interleukin 6 cytokine family signal transducer)
- FAM234B (family with sequence similarity 234 member B)
- SMNDC1 (survival motor neuron domain containing 1)
- TMED10 (transmembrane p24 trafficking protein 10)
- RFC2 (replication factor C subunit 2)
- CTTN (cortactin)
- ELAVL1 (ELAV like RNA binding protein 1)
- NHLRC2 (NHL repeat containing 2)
- PARD3 (par-3 family cell polarity regulator)
- TMEM230 (transmembrane protein 230)
- CBX8 (chromobox 8)
- ATP5PO (ATP synthase peripheral stalk subunit OSCP)
- GPX3 (glutathione peroxidase 3)

Gene list: CPC018 ASC 24H-gitoxigenin-10.0
